Organism: Homo sapiens
Source: Harmonizome dataset CMAP Signatures of Differentially Expressed Genes for Small Molecules
Set type: small molecule perturbation
Association: gene-small molecule associations by differential expression of gene following small molecule perturbation
Measurement: gene expression by microarray

Increased expression (99):
- SRSF11 (serine and arginine rich splicing factor 11)
- APBB2 (amyloid beta precursor protein binding family B member 2)
- NXT2 (nuclear transport factor 2 like export factor 2)
- FPGT (fucose-1-phosphate guanylyltransferase)
- CEP72 (centrosomal protein 72)
- BRD3OS (BRD3 opposite strand)
- GPALPP1 (GPALPP motifs containing 1)
- BEX1 (brain expressed X-linked 1)
- PPID (peptidylprolyl isomerase D)
- NR4A3 (nuclear receptor subfamily 4 group A member 3)
- IL6ST (interleukin 6 cytokine family signal transducer)
- SS18 (SS18 subunit of BAF chromatin remodeling complex)
- CSE1L (chromosome segregation 1 like)
- TMEM209 (transmembrane protein 209)
- MT1G (metallothionein 1G)
- MDM2 (MDM2 proto-oncogene)
- PRIM2 (DNA primase subunit 2)
- KAZN (kazrin, periplakin interacting protein)
- HEMK2 (HemK methyltransferase 2, ETF1 glutamine and histone H4 lysine)
- DUSP4 (dual specificity phosphatase 4)
- MAPK8 (mitogen-activated protein kinase 8)
- TRAIP (TRAF interacting protein)
- CYB5B (cytochrome b5 type B)
- GPR65 (G protein-coupled receptor 65)
- SAP30 (Sin3A associated protein 30)
- RET (ret proto-oncogene)
- IL1R1 (interleukin 1 receptor type 1)
- FCF1 (FCF1 rRNA-processing protein)
- SCAMP1 (secretory carrier membrane protein 1)
- CCPG1 (cell cycle progression 1)
- KYNU (kynureninase)
- HTATIP2 (HIV-1 Tat interactive protein 2)
- CLGN (calmegin)
- TRAM2 (translocation associated membrane protein 2)
- PIK3R1 (phosphoinositide-3-kinase regulatory subunit 1)
- STAM2 (signal transducing adaptor molecule 2)
- YKT6 (YKT6 vesicular SNARE protein)
- IDS (iduronate 2-sulfatase)
- TOMM22 (translocase of outer mitochondrial membrane 22)
- CBL (Cbl proto-oncogene)
- TWF1 (twinfilin actin binding protein 1)
- SPN (sialophorin)
- FBXW11 (F-box and WD repeat domain containing 11)
- CAPN10 (calpain 10)
- EML3 (EMAP like 3)
- DNAJB9 (DnaJ heat shock protein family (Hsp40) member B9)
- THBS1 (thrombospondin 1)
- GTF2I (general transcription factor IIi)
- CTH (cystathionine gamma-lyase)
- ZDHHC18 (zDHHC palmitoyltransferase 18)
- PRKDC (protein kinase, DNA-activated, catalytic subunit)
- PCGF2 (polycomb group ring finger 2)
- NDUFA7 (NADH:ubiquinone oxidoreductase subunit A7)
- SIDT1 (SID1 transmembrane family member 1)
- COL4A2 (collagen type IV alpha 2 chain)
- B4GALT4 (beta-1,4-galactosyltransferase 4)
- RIDA (reactive intermediate imine deaminase A)
- DDX52 (DExD-box helicase 52)
- RNF126P1 (ring finger protein 126 pseudogene 1)
- ZNF174 (zinc finger protein 174)
- INF2 (inverted formin 2)
- DOCK5 (dedicator of cytokinesis 5)
- PER3 (period circadian regulator 3)
- SNRPN (small nuclear ribonucleoprotein polypeptide N)
- ACYP1 (acylphosphatase 1)
- ST3GAL5 (ST3 beta-galactoside alpha-2,3-sialyltransferase 5)
- MTAP (methylthioadenosine phosphorylase)
- HROB (homologous recombination factor with OB-fold)
- H2BC10 (H2B clustered histone 10)
- SCARB1 (scavenger receptor class B member 1)
- ZEB1 (zinc finger E-box binding homeobox 1)
- VDAC3 (voltage dependent anion channel 3)
- LINS1 (lines homolog 1)
- TAF1A (TATA-box binding protein associated factor, RNA polymerase I subunit A)
- NR4A2 (nuclear receptor subfamily 4 group A member 2)
- STX16 (syntaxin 16)
- AEN (apoptosis enhancing nuclease)
- NEK1 (NIMA related kinase 1)
- ATP11A (ATPase phospholipid transporting 11A)
- CDK6 (cyclin dependent kinase 6)
- MED27 (mediator complex subunit 27)
- RECQL (RecQ like helicase)
- SIRT5 (sirtuin 5)
- SPCS3 (signal peptidase complex subunit 3)
- TMEM63A (transmembrane protein 63A)
- LARP4 (La ribonucleoprotein 4)
- FAM204A (family with sequence similarity 204 member A)
- GFUS (GDP-L-fucose synthase)
- YY2 (YY2 transcription factor)
- FERMT1 (FERM domain containing kindlin 1)
- MAP4 (microtubule associated protein 4)
- ZBTB38 (zinc finger and BTB domain containing 38)
- NUP160 (nucleoporin 160)
- DZIP3 (DAZ interacting zinc finger protein 3)
- SPAST (spastin)
- FBXO11 (F-box protein 11)
- UNC45A (unc-45 myosin chaperone A)
- CHEK1 (checkpoint kinase 1)
- CREM (cAMP responsive element modulator)

Decreased expression (100):
ACAD10, AGPAT3, AIM2, AOAH, ARHGEF1, ASCC2, ASGR2, BAHD1, BBC3, BSCL2, BTBD18, C11orf21, C6orf47, CAPN15, CCRL2, CD151, CD3D, CEP170B, CLDN15, COL15A1, CPPED1, CPTP, CTDNEP1, DEAF1, DHX38,
DPF2, DUSP8, EDC4, ERCC2, ETV6, FAM53B, FBXW7, FCHO1, FICD, FKBP9, FMNL1, GPSM3, HELZ, HYMAI, JUP, KBTBD4, KCNN4, KDM5C, KMT5A, LGALS9, LMNB2, LTBR, MAN2B1, MAPKBP1, MCOLN1,
METTL8, MLC1, N4BP2L2-IT2, NABP2, NCF1C, NHERF1, NPDC1, NPLOC4, OGDH, PDLIM2, PFDN1, PIM2, PKN1, PLA2G12A, PLEKHM2, RAD54L2, RBM41, RBM42, RCC1L, RNF2, RNF31, S1PR4, SCPEP1, SLC4A2, SLPI,
SND1-IT1, SPATS2, SREK1IP1, STAG3L1, STIM1, STON1, SUV39H1, TBC1D17, TBX19, TFAP4, TGFBRAP1, TLN1, TM7SF2, TM7SF3, TNNT1, TRIP10, UNKL, USP5, VASP, WBP2, WT1-AS, ZNF223, ZNF250, ZNF787, ZNF862

Gene set: domperidone-1301
